# Ligand-Dependent Genomic Glucocorticoid Triple-Negative GSE56022 2

Organism: Homo sapiens
Source: Enrichr library RNAseq Automatic GEO Signatures Human
Set type: genes differentially expressed between conditions of a GEO RNA-seq study

Up-regulated or higher (250):
AC004231.7, AC005943.2, ACO2, ACTC1, ACTG1, ADM, ADM5, ADPRHL1, AKAP12, AKT1S1, AL513122.2, ANKRD28, AREG, ARG2, ARRDC3, ATF3, ATF4, ATOSB, AVPI1, BAG2, BAG3, BBS7, BCORL1, BET1, BICRAL,
C11orf24, C17orf107, C21orf91, CCNI, CCSER2, CD209, CD55, CDC6, CDKN1A, CEBPB, CEBPG, CEP120, CHAC1, CHD2, CHMP1B, CLIP2, CLU, CNOT8, COPG1, CPEB4, CREM, CRYGS, CSNK1E, CSRP1, CTD-2287O16.1,
CTH, DDIT3, DDIT4, DDX59, DEDD2, DMBT1, DNAJB1, DNAJB4, DNAJB5, DSTN, DUSP1, DUSP10, DUSP16, DUSP2, EAF1, EEF1A1, EEF2, EIF1, EIF2S2P4, ELL2, EPS8, EREG, ETS2, FAM53C, FAM76B,
FCMR, FEM1C, FOS, FOXC1, FOXO1, FSBP, FST, FTL, FXR1, GABARAPL1, GAPDH, GBP1, GCC1, GDF15, GEM, GLS, GMEB2, GOLGA2, GPD2, GRPEL2, GTF2A1, GZF1, HAS2, HECA, HERPUD1,
HHLA1, HK2, HMOX1, HSPA1A, HSPA1B, HSPA1L, HSPB8, ID2, ID4, IFRD1, IL11, IL24, IL6R, INO80, ISG15, JDP2, JOSD1, KRCC1, KRT17, LBH, LITAF, LRIF1, LURAP1L, MAFK, MAPRE3,
MED13L, METRNL, METTL4, MIS12, MRPL18, MT-ATP8, MTRNR2L1, MTRNR2L10, MTRNR2L11, MTRNR2L12, MTRNR2L4, MTRNR2L6, MTRNR2L8, MXD1, MYC, NAMPT, NAMPTP1, NCOA1, NCOR1, NDEL1, NDUFB5, NLK, NSUN3, NUPR1, OARD1,
OSBPL3, OSER1, OXSR1, PAIP2, PALLD, PCNP, PDE4B, PDE4D, PER1, PFKP, PIM1, PIP5K1A, PLEKHO2, PLGLB2, PLIN2, PMAIP1, PPM1B, PPP1R15A, PRKAR1A, PRPSAP2, PTP4A1, PYURF, R3HDM2, RAB23, RAB2B,
RAB6A, RCAN1, RGS2, RP11-1223D19.2, RP11-134F2.8, RP11-166B2.1, RP11-514P8.7, RP11-641D5.1, RPL8, RSRC2, SDCBP, SDE2, SEC61G, SERTAD3, SESN2, SHISA4, SHMT2, SIAH2, SLC25A25, SLC2A1, SLC2A3, SLC30A1, SLC38A2, SMAD2, SMIM11B,
SMOX, SNAI1, SNN, SNX9, SOCS2, SP6, SPINDOC, SRSF6, ST3GAL4, STARD4, STK17A, STK38L, TAGLN, TCEAL9, TGFB2, TKT, TM4SF1, TMEM79, TNFSF9, TOP1, TP53INP2, TPM4, TPPP, TRIB3, TSC22D3,
TSKU, TXNIP, U2AF1L4, UBC, UBE2B, UBE2H, UPK3BL1, UPP1, USP53, USP6, WASHC2C, WASL, WDR47, WFIKKN1, XBP1, ZBTB21, ZCCHC7, ZFP36, ZNF16, ZNF222, ZNF529, ZNF547, ZNF829, ZSCAN31, ZSWIM6

Down-regulated or lower (250):
AAK1, AC011330.5, ACVR2B, ADAMTS15, ADO, ADORA2B, AGO2, AGPAT5, AMOTL1, ANKRD33B, ARB2A, ARL10, ASB1, ASB2, ATG16L1, B3GALT5, BCL9L, BICD2, BLOC1S4, BLOC1S6, BMF, BRI3BP, BTBD19, C2CD2, CARD10,
CARD14, CBX6, CCDC9B, CCND1, CCNF, CD59, CD83, CDCA2, CDK6, CDK9, CERK, CHERP, CHML, CHST3, CLOCK, CMTM4, COG8, CREBZF, CSTF1, CTD-3214H19.4, CXCR4, CXorf38, CYB561D1, CYTH3, DCP2,
DDIT4L, DDX3X, DENND11, DEPP1, DGAT2, DICER1, DNMBP, DSEL, DYRK2, EHD1, EHF, EIF4EBP2, ELK4, ELMOD2, EPHA4, EXTL3, FAM168B, FAM20B, FAM222B, FBXL18, FGF5, FITM2, FJX1, FRMD6, FSCN1,
FUT4, FZD2, G0S2, GATA3, GEMIN4, GLIS2, GPAM, GPAT4, GPR68, GSPT2, GXYLT1, HASPIN, HIC1, HYLS1, ICAM1, IFNAR1, IFNAR2, IFNGR2, IL17RD, IMP3, IRF1, ISG20L2, ITGA2, ITPRIPL2, JRK,
KCTD20, KDM5B, KLF12, KLHL36, KLHL5, KTI12, LACTB, LPAR1, LPP, LRATD2, LRP6, LUZP1, MARS2, MAVS, MRFAP1L1, MTURN, MTX3, MYEOV, NACC2, NET1, NEU3, NFKB1, NFKBIE, NFYA, NINJ1,
NKX3-1, NRROS, NUAK1, NUDT3, OGFR, OSR1, PANK3, PANX1, PDE1C, PDLIM2, PDZD8, PHRF1, PHTF1, PLAGL2, PLK3, PM20D2, PMEPA1, PNMA1, PODXL, POLR1G, POU2F2, PRAG1, PRMT2IP, PROSER2, PRSS22,
PTGR3, PTX3, RAB4A, RAP2B, RAPH1, RASD2, RBM12, RCHY1, RCN2, RIN1, RNF169, RPL39P5, RRAD, RRS1, RTL10, RUNDC1, RYK, SACK1D, SACS, SEC22C, SEMA7A, SERPINE1, SETD7, SFT2D2, SHC3,
SLC26A2, SLC35B4, SLC35D1, SLC35E1, SLC9A7, SMAD3, SMAD5, SMURF2, SOCS5, SOS2, SOX13, SPPL2A, STAT5A, SYDE2, SYNJ2BP, TBC1D12, TBCC, TENT5C, TFAP2C, TFAP4, TFDP2, TGOLN2, TIGD2, TINAGL1, TLR4,
TLR5, TMEM102, TMEM156, TMEM165, TMEM168, TMEM170B, TMEM201, TMEM33, TMEM87B, TNFRSF10B, TNFRSF10D, TNIP1, TOE1, TOPBP1, TRAF2, TRAM2, TRIB2, TRIM13, TRIM25, TRIM56, UBASH3B, UBN1, UBXN2A, UHMK1, UNC119B,
URI1, USP22, VAPB, VDR, WBP1L, WDR37, WWTR1, YTHDC1, ZBED5, ZBTB1, ZBTB37, ZBTB45, ZC3H7B, ZC3HAV1, ZC3HAV1L, ZHX3, ZMAT3, ZNF106, ZNF175, ZNF347, ZNF544, ZNF624, ZNF792, ZNF860, ZNHIT2

Study: GSE56022
